# CPC004 HCC515 24H-benzoxiquine-10.0

Organism: Homo sapiens
Source: Enrichr library LINCS L1000 Chem Pert
Set type: genes differentially expressed after treatment with a drug or compound
Resource: https://clue.io/

Up-regulated or higher (114):
AASS, ABCA4, ABCB6, ACTL7A, ADCY2, ADGRG1, AKT1, ALDH1L1, AP1S1, APOOL, ARHGAP19, ARHGAP22, ARHGEF3, ASRGL1, ASS1, ATP6V0A1, BAG3, BCL7C, BET1, BRD3OS, BTF3P11, C1QA, C1QB, C2CD5, CA3,
CAPN10, CCDC30, CCND2, CD3E, CDH3, CDH6, CDKN2D, CEP76, CLEC16A, CPD, CPSF4, CRTAP, CTSZ, CYP2W1, DBI, DECR2, DNMT1, DRD2, DTNA, DTX2, DYNC1LI2, EI24, EPS8L1, FBXO11, FLT1,
GABPB1, GCLC, GGCX, GNAI1, GRK6, HAUS5, HAVCR1, HMOX2, HUNK, HUS1, IMPG1, INF2, INTS9, IPO7, ITGA4, ITGA8, ITPKC, ITPR1, JMJD7, JPT2, KCNJ5, KDM3A, KLHL9, LOC100508797, LSM14A,
LTBR, MAN2B1, MAPK1IP1L, MRM2, MYCBP2, NCR1, NPTN, NSDHL, NSG2, OR1D2, ORC1, PAX4, PCBD1, PGAM1, PLCE1, PNP, POLR2I, PRAF2, PRNP, PRPF18, PSMD10, PTPRC, RBPMS, RRAGA, SLC27A3,
SRCAP, STUM, TAF1A, TALDO1, TANC2, TBC1D1, TCTN1, TNFAIP8, TXNRD1, UBAP2L, VHL, WASHC3, YME1L1, ZKSCAN4

Down-regulated or lower (61):
- CCDC33 (coiled-coil domain containing 33)
- CEBPE (CCAAT enhancer binding protein epsilon)
- FLOT1 (flotillin 1)
- ARRB2 (arrestin beta 2)
- AQP1 (aquaporin 1 (Colton blood group))
- ITFG1 (integrin alpha FG-GAP repeat containing 1)
- SOCS2 (suppressor of cytokine signaling 2)
- CXCR3 (C-X-C motif chemokine receptor 3)
- ANKRD12 (ankyrin repeat domain 12)
- CASKIN2 (CASK interacting protein 2)
- EP300 (EP300 lysine acetyltransferase)
- ZNF287 (zinc finger protein 287)
- CPS1-IT1 (CPS1 intronic transcript 1)
- RFNG (RFNG O-fucosylpeptide 3-beta-N-acetylglucosaminyltransferase)
- C3AR1 (complement C3a receptor 1)
- ADH7 (alcohol dehydrogenase 7 (class IV), mu or sigma polypeptide)
- CALM1 (calmodulin 1)
- CAPRIN2 (caprin family member 2)
- ADRA1A (adrenoceptor alpha 1A)
- CCDC40 (coiled-coil domain 40 molecular ruler complex subunit)
- CLN3 (CLN3 lysosomal/endosomal transmembrane protein, battenin)
- PSMB1 (proteasome 20S subunit beta 1)
- AHNAK (AHNAK nucleoprotein)
- DAO (D-amino acid oxidase)
- HCN2 (hyperpolarization activated cyclic nucleotide gated potassium and sodium channel 2)
- DCPS (decapping enzyme, scavenger)
- EPB41L1 (erythrocyte membrane protein band 4.1 like 1)
- AIMP2 (aminoacyl tRNA synthetase complex interacting multifunctional protein 2)
- COX5A (cytochrome c oxidase subunit 5A)
- ZNF821 (zinc finger protein 821)
- ZNF862 (zinc finger protein 862)
- ZNF83 (zinc finger protein 83)
- DHRS2 (dehydrogenase/reductase 2)
- GATA3 (GATA binding protein 3)
- DHRS9 (dehydrogenase/reductase 9)
- CYP2A7 (cytochrome P450 family 2 subfamily A member 7)
- CENPM (centromere protein M)
- ARHGAP33 (Rho GTPase activating protein 33)
- CCL5 (C-C motif chemokine ligand 5)
- COL1A1 (collagen type I alpha 1 chain)
- DAXX (death domain associated protein)
- HHEX (hematopoietically expressed homeobox)
- ARFRP1 (ARF related protein 1)
- AP1M2 (adaptor related protein complex 1 subunit mu 2)
- CD81 (CD81 molecule)
- CACNB1 (calcium voltage-gated channel auxiliary subunit beta 1)
- DPYD (dihydropyrimidine dehydrogenase)
- HOXA11 (homeobox A11)
- POU5F1P4 (POU class 5 homeobox 1 pseudogene 4)
- NXT1 (nuclear transport factor 2 like export factor 1)
- COG4 (component of oligomeric golgi complex 4)
- CHRNA6 (cholinergic receptor nicotinic alpha 6 subunit)
- CDKN1C (cyclin dependent kinase inhibitor 1C)
- SOX11 (SRY-box transcription factor 11)
- CREBZF (CREB/ATF bZIP transcription factor)
- EHMT1 (euchromatic histone lysine methyltransferase 1)
- RASGRF1 (Ras protein specific guanine nucleotide releasing factor 1)
- SPR (sepiapterin reductase)
- EHD1 (EH domain containing 1)
- FGFR2 (fibroblast growth factor receptor 2)
- ZNF91 (zinc finger protein 91)
